# CPC006 PL21 6H-trichostatin a-10.0

Organism: Homo sapiens
Source: Enrichr library LINCS L1000 Chem Pert
Set type: genes differentially expressed after treatment with a drug or compound
Resource: https://clue.io/

Up-regulated or higher (126):
- AURKA (aurora kinase A)
- SDHAF3 (succinate dehydrogenase complex assembly factor 3)
- ADRA1A (adrenoceptor alpha 1A)
- COPS7B (COP9 signalosome subunit 7B)
- DNAH3 (dynein axonemal heavy chain 3)
- ARHGAP28 (Rho GTPase activating protein 28)
- STUM (stum, mechanosensory transduction mediator homolog)
- ZNF93 (zinc finger protein 93)
- CCND2 (cyclin D2)
- C1QA (complement C1q A chain)
- ASAP3 (ArfGAP with SH3 domain, ankyrin repeat and PH domain 3)
- AKAP9 (A-kinase anchoring protein 9)
- CLEC4A (C-type lectin domain family 4 member A)
- TEDC2 (tubulin epsilon and delta complex 2)
- C1orf35 (chromosome 1 open reading frame 35)
- HERC6 (HECT and RLD domain containing E3 ubiquitin protein ligase family member 6)
- ABR (ABR activator of RhoGEF and GTPase)
- GOLGA1 (golgin A1)
- CHRNG (cholinergic receptor nicotinic gamma subunit)
- PIK3R3 (phosphoinositide-3-kinase regulatory subunit 3)
- CA12 (carbonic anhydrase 12)
- BACE2 (beta-secretase 2)
- KCNQ1 (potassium voltage-gated channel subfamily Q member 1)
- ZNRF4 (zinc and ring finger 4)
- KIAA0753 (KIAA0753)
- ASPH (aspartate beta-hydroxylase)
- LSM14A (LSM14A mRNA processing body assembly factor)
- GALR2 (galanin receptor 2)
- POLR1HASP (POLR1H antisense, pseudogene)
- CHRNA2 (cholinergic receptor nicotinic alpha 2 subunit)
- ADAM23 (ADAM metallopeptidase domain 23)
- IFT122 (intraflagellar transport 122)
- CACNA1D (calcium voltage-gated channel subunit alpha1 D)
- ZYX (zyxin)
- ADAM20 (ADAM metallopeptidase domain 20)
- ANKRA2 (ankyrin repeat family A member 2)
- NR0B2 (nuclear receptor subfamily 0 group B member 2)
- IFNGR1 (interferon gamma receptor 1)
- ZSCAN12 (zinc finger and SCAN domain containing 12)
- EDNRA (endothelin receptor type A)
- FZD1 (frizzled class receptor 1)
- ARHGAP35 (Rho GTPase activating protein 35)
- NQO1 (NAD(P)H quinone dehydrogenase 1)
- AHCYL2 (adenosylhomocysteinase like 2)
- POU3F2 (POU class 3 homeobox 2)
- CMA1 (chymase 1)
- CORO1A (coronin 1A)
- ZNF84 (zinc finger protein 84)
- HSPA4 (heat shock protein family A (Hsp70) member 4)
- GTF2H3 (general transcription factor IIH subunit 3)
- CCNA1 (cyclin A1)
- ZZEF1 (zinc finger ZZ-type and EF-hand domain containing 1)
- ATRX (ATRX chromatin remodeler)
- APBA1 (amyloid beta precursor protein binding family A member 1)
- ZP2 (zona pellucida glycoprotein 2)
- KCNJ12 (potassium inwardly rectifying channel subfamily J member 12)
- CCDC144A (coiled-coil domain containing 144A)
- DR1 (down-regulator of transcription 1)
- NSG2 (neuronal vesicle trafficking associated 2)
- ATP6V1E1 (ATPase H+ transporting V1 subunit E1)
- CCL19 (C-C motif chemokine ligand 19)
- SLC27A3 (solute carrier family 27 member 3)
- NAXD (NAD(P)HX dehydratase)
- ALDH7A1 (aldehyde dehydrogenase 7 family member A1)
- C21orf91 (chromosome 21 open reading frame 91)
- DMAC2 (distal membrane arm assembly component 2)
- GLO1 (glyoxalase I)
- PACSIN3 (protein kinase C and casein kinase substrate in neurons 3)
- BABAM2 (BRISC and BRCA1 A complex member 2)
- DPT (dermatopontin)
- ANK1 (ankyrin 1)
- DSG2 (desmoglein 2)
- DTL (denticleless E3 ubiquitin protein ligase adapter)
- MELK (maternal embryonic leucine zipper kinase)
- BHMT2 (betaine--homocysteine S-methyltransferase 2)
- HMOX2 (heme oxygenase 2)
- ZPBP (zona pellucida binding protein)
- MARS1 (methionyl-tRNA synthetase 1)
- CALU (calumenin)
- C10orf95 (chromosome 10 open reading frame 95)
- DKFZP434A062 (uncharacterized LOC26102)
- UTP25 (UTP25 small subunit processome component)
- DST (dystonin)
- AP2S1 (adaptor related protein complex 2 subunit sigma 1)
- H2BC4 (H2B clustered histone 4)
- CXCL10 (C-X-C motif chemokine ligand 10)
- KLHL35 (kelch like family member 35)
- DUSP22 (dual specificity phosphatase 22)
- SKIC8 (SKI8 subunit of superkiller complex)
- AMDHD2 (amidohydrolase domain containing 2)
- DGCR8 (DGCR8 microprocessor complex subunit)
- MEAK7 (MTOR associated protein MEAK7)
- DICER1 (dicer 1, ribonuclease III)
- BIRC2 (baculoviral IAP repeat containing 2)
- MAP3K4 (mitogen-activated protein kinase kinase kinase 4)
- H2AX (H2A.X variant histone)
- NUDCD3 (NudC domain containing 3)
- EHD1 (EH domain containing 1)
- GHR (growth hormone receptor)
- ZSCAN16 (zinc finger and SCAN domain containing 16)
- RPS6KA1 (ribosomal protein S6 kinase A1)
- CTAGE11P (CTAGE family member 11, pseudogene)
- ADAMTS7 (ADAM metallopeptidase with thrombospondin type 1 motif 7)
- GP2 (glycoprotein 2)
- HSPH1 (heat shock protein family H (Hsp110) member 1)
- ERBB3 (erb-b2 receptor tyrosine kinase 3)
- PLS1 (plastin 1)
- KIRREL1 (kirre like nephrin family adhesion molecule 1)
- AIRIM (AFG2 interacting ribosome maturation factor)
- EIF4G3 (eukaryotic translation initiation factor 4 gamma 3)
- CREG1 (cellular repressor of E1A stimulated genes 1)
- C1QB (complement C1q B chain)
- COPS8 (COP9 signalosome subunit 8)
- ZNHIT1 (zinc finger HIT-type containing 1)
- RETREG2 (reticulophagy regulator family member 2)
- ZNF839 (zinc finger protein 839)
- ALDOB (aldolase, fructose-bisphosphate B)
- OLFML2B (olfactomedin like 2B)
- APOA1 (apolipoprotein A1)
- ESRRA (estrogen related receptor alpha)
- WWC2 (WW and C2 domain containing 2)
- FASTKD5 (FASTK mitochondrial RNA regulator 5)
- ACADL (acyl-CoA dehydrogenase long chain)
- GADD45A (growth arrest and DNA damage inducible alpha)
- ASAH1 (N-acylsphingosine amidohydrolase 1)
- ZRSR2 (zinc finger CCCH-type, RNA binding motif and serine/arginine rich 2)

Down-regulated or lower (113):
AASDHPPT, ACTR2, ACVR1, AMPD1, AMPD2, ANXA11, AOAH, APBB2, ARHGAP28, ARID5A, ARID5B, ARL6IP4, ATG3, ATP2A3, ATXN1, C2, CASP3, CCDC88A, CCL5, CD24, CD40, CDC25B, CEP76, CLCNKB, CLTB,
CMAS, COA1, COX7C, CPA4, CROCC, CSNK2A1, CSPG5, CYB5B, CYTH1, DAXX, DDX3X, DMAC2L, DMP1, DNAH17, DNAJC4, DNAJC6, DOCK9, DPF2, DPYSL4, DRAM1, DUSP4, DUX1, EFCAB14, EIF4A1, ERG28,
EYA2, FAM13A, FEV, FGA, FGFR2, FHL2, FTSJ1, GABRA2, GABRR2, GATA3, GM2A, GNG13, GPR137, GZMA, H3C8, HILPDA, HSD17B11, HTATSF1, ICOS, IFNA14, IMPG1, INHBA, ITGA2B, ITGA5, ITGA6,
KIF17, KRTAP2-4, LOC100499177, MBNL1, MNAT1, MSH6, MTCL1, NPAS2, NRAS, OR2W1, OTOF, OXA1L, PAK6, PDPK1, PIGF, PIK3C3, PNLIPRP1, PPP2R5E, PRDX6, PRR16, RAB11FIP2, RAB3GAP1, RAC2, RBMS1, RGS10,
SASH3, SCRN1, SGF29, SLC25A46, SMARCC1, SMNDC1, TAF6, TATDN2, TGFB1, TGM1, TMEM255A, UGDH, XBP1
